Organism: Homo sapiens
Source: Enrichr library LINCS L1000 Chem Pert Consensus Sigs
Set type: genes differentially expressed after treatment with a drug or compound
Resource: https://maayanlab.cloud/sigcom-lincs/#/Download

Up-regulated or higher (247):
CXCL14, FABP4, SLC25A13, FZD5, DMD, KLF2, L1CAM, PWP2, PCDH9, SLC39A14, FGL2, TAGLN2, ZNF721, CA2, ACSL1, SERPINE1, EFHD1, EIF5B, CDC20, ERVMER34-1, PELI1, LYZ, CCDC86, STOM, RHOB,
FAM13A, SELENOW, GUCY1A1, MAP7, DDIT4, HILPDA, CDCA4, CFD, RETREG1, MAOA, ZFP36L2, TIMM17B, VAMP8, FAM120A, CPM, SLC31A2, TMEM176B, ADH1B, PLEKHJ1, FXN, FRZB, KRAS, CTSS, CDC25B, PER1,
PARD3, RCAN2, CDS2, TNIP1, PWP1, CSTA, IDH2, IL1R1, KRT6B, TMEM100, PON3, EIF4E, SCO2, TXNIP, CRIP1, VDAC1, AHNAK, EIF3B, PDCD4, CENPX, SEC14L2, APOD, DEPP1, SORBS3, SCRG1,
PROM1, TRIM14, SOD2, HNRNPD, IFRD2, PIK3R1, PTPRZ1, GNAS, HLF, UGT2B17, GAL, SLC5A6, SLC25A16, ADH1C, CTSC, UBE2G1, SMARCD2, SHB, TRIM29, EIF1AX, ZNF232, STK39, TACC2, UGP2, RBPMS,
PLTP, STEAP3, PDK4, NUP85, MT1X, TMSB15A, PPL, ANGPT1, CHP1, ACVR1B, S100A10, MT1M, GPX3, GLUL, ELF5, MSMB, PRPF4, RAPGEF5, IL17RB, HAUS2, SORBS1, PTPN3, KRT14, SRM, NR2F6,
ZBTB16, NOLC1, CD163, MAOB, CLMN, FABP7, RAB14, PMP2, PMM2, PRR11, TPD52, RGCC, GAP43, MUC1, KRT5, MCL1, PCOLCE2, MRPS7, ELOVL4, PSD3, DPT, GABRP, IRF6, ANGPTL4, S100P,
S100A8, SLA, ANP32B, BPHL, FABP5, COX5A, PYGB, CYP2J2, ADGRL3, ID3, U2AF1, FASN, HEY1, ARPP19, CANT1, FOXC1, TTLL12, CKB, FAR2, PGAM1, SHMT1, NFIB, JADE3, LPL, KLF6,
RRP1B, NGRN, MEOX2, RRAD, ATP6V1G1, SDC1, SDC2, GPM6B, SERPINB5, SIK1, TOR3A, TSC22D3, ESRP2, AK4, NME1, DHDDS, CPE, SQOR, PKP1, AKAP1, NOP16, CRELD2, JPT1, IFNGR1, CFH,
CRIP2, TUBB2B, FGFR3, PRPF19, GSTA1, AQP3, ENO1, PUS7, NAT2, NFKBIA, TCF7L1, ADH5, ANXA1, ZFP36, ID1, NFATC3, KLF9, RCL1, CHMP4A, PHKA1, PDZD2, SLN, BEX3, UBAP2, CEBPD,
SYNM, CYB5A, ALOX15B, CALML5, RMDN3, FAIM, GEMIN4, PDLIM1, FKBP5, BCAS1, CDC42EP4, PLBD1, NOL3, TMT1A, FOXG1, PUDP, HSD17B4, DNAJC15, MRS2, PPARGC1A, SAP30, LTF

Down-regulated or lower (248):
CA11, AHCYL1, CDH1, LMO2, GPNMB, PDGFC, CXCL1, TNFSF4, ESR1, ISYNA1, NAV3, TM4SF1, CLEC2B, SCD, RNF19B, GNG11, KDM5D, CSGALNACT1, RUBCNL, MLPH, PSMD10, LTBP3, LDB2, GALNT10, MEIS1,
SYNJ2, SCG5, CREB3L1, FGG, SQSTM1, LCN2, RAP1GAP, TTC3, PLPP2, CLEC11A, UGDH, ZFPM2, SPARC, LY96, CTSB, ID2, HDAC9, MITF, RNF11, HMGCS1, SEL1L3, PIP4K2A, FBXL7, FOSL1, LXN,
AAMDC, GALNT3, TST, SLC12A8, MICB, SEMA3A, INSIG1, CTSH, HBEGF, SMAD3, THBS2, OLFM1, CCL4, DHRS3, JARID2, NTS, EPHX1, NR2F1, PRAME, RARRES1, FAP, SULF1, RND3, CTSZ, DUSP5,
MID1, PLK2, PMEL, ITPRID2, LEF1, EVI2A, TFF3, ARHGEF2, NEU1, RUNX3, TPSB2, SLC39A6, MYB, DUSP4, BHLHE40, LPAR6, EPHB2, CFB, GATA6, LPXN, IL6, CDH11, SLAMF7, AMIGO2, SFRP4,
LIF, TGM2, GNG12, OLFML3, SERPINE2, HBZ, ARMCX2, MYL6B, AKR7A2, ZEB2, MARCKSL1, TMEM158, GAB2, TFF1, MCFD2, DCBLD2, GALNT12, RPS4Y1, MYRF, PAK1, MAST4, COL5A1, UGCG, STAR, TBC1D4,
NT5E, NPC2, STX1A, TUBB6, NPTXR, DOCK10, SLC7A8, TOX3, GYPC, CAPN3, CXCL8, SLC7A11, RGS4, CLIP2, ADAM19, CEMIP, EIF2S3, DOK5, ASAP2, PCP4, LSM5, CDH2, PODXL, HMOX1, MACF1,
CD83, STK32B, CD69, EMX2, TNNT1, CD200, SH3BP4, CASP2, PTGIS, TPSAB1, MET, ARL4C, IER3, CCL20, MATN2, WT1, TRIB2, LGALS3, SORL1, CCN2, RBP1, PPP1R15A, PLXNC1, AXL, LBH,
RGS10, TPM2, EGR3, ETV5, AGR2, PPP1R16B, LAMP5, NEO1, BTK, DDX3Y, CHST1, SHTN1, SRC, KDM3A, TPM4, CCNG1, PFDN4, STX3, KCNJ2, SH3YL1, SLIT2, ENPP1, TNC, NR4A2, NRP1,
NPC1, TGFBR3, RAI2, IL1RN, ICAM1, ASNS, CX3CR1, SSH1, PLAUR, LGR5, FZD10, CRISP3, AGTR1, EPCAM, TYR, CD55, PLAU, EIF1AY, XYLT1, GDF15, ATP2B1, PLAT, COL6A3, SLC67A1, SERPINB2,
GATM, PLEKHO1, AP1S2, CCL2, STUB1, BEX1, DAB2, QPCT, RHOBTB1, ZFP36L1, GZMB, ALDH1A2, PHLDA2, AVL9, PTN, VEGFC, GPR137B, HMGCR, DST, TRPV2, EIF3M, MMP1, HERC1

Gene set: Flumetasone
